FGFR1 MUTANT HUMAN GSE15811 SAMPLE 2038
Homo sapiens, KEA3, kinase perturbations GEO library

Content: genes that change after a single kinase is perturbed (GEO study)

Genes (355):
ABTB3, ACP5, ACSF2, ACSM3, ACYP2, ADA, ADA2, ADAMDEC1, ADRB2, AGO4, AHSP, AKR1C3, ALDH1A1, ALDH2, ALDH6A1, ANXA5, AOAH, ARMCX1, ASAP2, ATG16L2, ATL1, ATOSA, ATP10D, AZU1, B3GNT7,
BAMBI, BASP1, BEND5, BEX2, BLNK, BMF, BNIP3L, BTG1, BTLA, C1QTNF4, C5, C9orf43, CACNA2D3, CALHM2, CAPG, CARD16, CASP1, CAT, CCDC146, CCDC92, CCNG2, CCR2, CCR5, CD1E, CD2,
CD200, CD302, CD34, CD37, CD74, CD99, CFAP119, CFD, CFP, CLEC11A, CLEC4A, CNRIP1, COL24A1, CPNE2, CPVL, CPXM1, CRBN, CREB3L4, CREBRF, CRIP1, CSF1R, CSF3R, CSRP2, CST3, CTHRC1,
CTSG, CTSO, CTSS, CX3CR1, CXCR4, CYBRD1, CYTL1, DCANP1, DDAH2, DDX60, DEPTOR, DHTKD1, DISC1, DKFZP586I1420, DLK1, DPEP2, DSG2, DTX4, ELANE, ENHO, EPCAM, ERG, ERMAP, ERP27, EVI2A,
FAM171A1, FAM228B, FCGR2B, FCGRT, FCMR, FCN1, FGL2, FLT3, FNBP1L, FOS, FRAT1, FXYD5, FZD2, GABARAP, GABARAPL1, GABRE, GALNT12, GAPT, GAS2L3, GASK1B, GCHFR, GEM, GGTA1P, GIMAP2, GIMAP7,
GKAP1, GLIPR1, GLYR1, GPR146, GPR18, GPR183, GPR34, GRN, H2BC12, H2BC21, HEMGN, HERC5, HLA-B, HLA-DMA, HLA-DMB, HLA-DPA1, HLA-DQA1, HLA-DQB1, HLA-DRA, HLA-DRB1, HLA-DRB5, HOXA5, HSD17B11, ICAM3, IDH2,
IDNK, IFI16, IFI30, IGF1, IGLL1, IGLL3P, IGSF6, IL13RA1, IL6R, IMPA2, IRF8, ITGA6, ITGB2-AS1, ITGB7, ITM2A, ITM2C, JCHAIN, JUP, KCNE5, KCTD12, KIT, KLF4, KLHL24, LGALS3BP, LINC00537,
LINC00926, LOC100133583, LOC100288152, LOC100310756, LOC100505481, LOC100506076, LOC100506966, LOC100509635, LOC100510692, LOC153684, LRMDA, LRRC70, LRRK2, LSP1, LTBP1, LTC4S, LY75, MANBA, MAP4K1, MAP7, MARCHF1, MARCKS, MEIS2, MGLL, MICAL1,
MIS18BP1, MN1, MNDA, MPEG1, MPL, MPND, MS4A6A, MS4A7, MVP, MXD4, MYO15B, MYO18A, NAIP, NAPSB, NCALD, NCF1, NCF1C, NCKAP1L, NEURL1B, NOG, NOL12, NPC2, NREP, NYNRIN, OLR1,
OTULINL, P2RX1, P2RY13, PAN3-AS1, PAQR8, PBX1, PBXIP1, PDCD4, PDCD4-AS1, PECAM1, PELI2, PF4, PKIA, PKIB, PKIG, PLAAT4, PLAC8, PLBD1, PLD4, PLGLB1, PLXDC2, PLXNC1, PNRC1, PPBP, PPP1R3E,
PREX1, PRKAR2B, PROM1, PRTN3, PTGER4, PTPRCAP, QPCT, RAB7B, RABAC1, RAP1GAP2, RBKS, RCAN3, RCSD1, RGS2, RHOBTB1, RIPOR2, RNASE2, RNASE3, RNASE6, RNF135, RTN1, S100A10, S100A12, S100A4, S100A8,
S100A9, SATB1, SCN4B, SECTM1, SELL, SELP, SEMA3C, SEPTIN6, SERPINB1, SERPINB10, SERPINB2, SERPINF1, SERPING1, SERPINI1, SH2D3C, SH3BGRL, SHANK3, SIGLEC10, SIGLEC12, SIGLEC5, SIRPB2, SLA, SLAMF7, SLC46A3, SMIM14,
SMIM24, SORL1, SOX4, SPATA20, SPINK2, SPTA1, SULF2, SYCE2, SYTL1, TAFA2, TBC1D8, TDRD7, TGFBI, TIMP2, TLR1, TLR10, TLR7, TLR8, TMEM187, TMEM52B, TMEM71, TMSB15A, TMT1A, TNFSF13B, TPP1,
TPSAB1, TPSB2, TRANK1, TRAPPC6A, TRIB2, TRIM22, TRIM6-TRIM34, TRIM73, TSPAN32, TSPOAP1, TUBA1A, TXNIP, TYROBP, UBA7, VPREB1, VWA5A, WWC3, YPEL1, YPEL3, YPEL4, YPEL5, ZBED3, ZBED5-AS1, ZC3H12D, ZFP36L2,
ZNF223, ZNF439, ZNF521, ZNF571, ZNF610
